# Disulfiram-500 mg/kg in Water-Rat-Liver-3d

Organism: Rattus norvegicus
Source: Enrichr library DrugMatrix
Set type: genes differentially expressed in rat or human cells and tissues after a compound
Resource: https://ntp.niehs.nih.gov/drugmatrix/

Up-regulated or higher (314):
Gsr, Mrpl9, Hmox1, Gdf15, Plin3, Pgk1, Eif3g, Pdia4, Pmvk, Fads2, Sdf2l1, G6pc1, Mrps12, Adh4, Phlda3, Txn1, Acta2, Mrps5, Bet1, Rps6, Slc38a2, Cdc50a, Jun, Azgp1, Suclg1,
Cisd3, Mfsd2a, Hebp1, Echs1, Nqo1, Rps3a, Nit2, Hmgcr, Trap1, Clpx, Rex1bd, Rpl10a, Grpel1, Ak3, Tmt1a, C4bpb, LOC302085, Acaa1b, Btg2, Naxe, Pdk4, Psma2, Macrod1, Csad, Nit1,
Rps10, Tmem14c, Serp1, Rnaset2, Abhd14b, Gstt3, Psmb7, Sigmar1, Rps11, Cmc1, Pdcd6ip, Adh1c, Slc22a7, Srsf5, Gcgr, Nudt4, Galnt11, Tmem205, Katnbl1, Psmb3, Eci3, Rps19, Tent2, Sult1e1, Mrpl28,
Gda, Alb, C4bpa, Retsat, Pfdn5, Akr1d1, RGD1564906, Cp, Serpina3n, Dram2, Vmp1, Gnpnat1, Isca1, Herpud1, Rps5, Pold4, Klf6, Gstp1, Cdkn1a, Cope, Ces1c, P4hb, Washc3, Amacr, Ang,
Ugt2b15, Hp, Kdelr1, Grhpr, G0s2, Nupr1, Rpl21, Pecr, Acsm2, Glod5, Junb, Hsd3b7, Spc24, Echdc2, Ces1e, Slc22a18, Hadhb, Hoga1, Btf3, Gstm1, Gsta3, Cfi, Ndufb10, Prodh2, Dstn, Crb3,
Ninj1, Glyatl2, Stmn1, RGD1561181, Rexo2, Mrpl17, Slc10a1, Mrpl15, Decr1, Lrp11, Atf3, Selenof, C1qc, Selenbp1, Shmt2, Ptgr1, Apoa1, Tmem223, Mcrip2, Tm4sf4, Emc3, Txndc12, Pcyt2, Pck1, UGT1A6,
Hspe1, Rpl12, Acox2, HIST1H4B, Mtarc1, Sephs2, Mgat3, Slc27a2, Isoc2b, Vtn, Bola1, Klkb1, Gstt1, Hibadh, Acad8, Rpl32, Acads, Kifc1, Pnpt1, Plrg1, Fh, Trappc6a, Cbr4, Agpat2, Selenop,
Chac1, Cavin3, Sccpdh, Hmgb2, Dnpep, Prdx4, Mrps23, Cyp17a1, Stmp1, Pxmp2, Tprg1l, Sctr, Nme2, Tcea3, Rpl39, Ube2l6, Pfdn1, Pgrmc1, Polg2, Cyp2c6, Npm1, Lamtor2, CES5, Ppp1ca, Prdx2,
Fgb, Smco4, Lurap1l, Cdk1, Aox1, Rpsa, Rnf139, Pbld1, Crat, Scp2, Cstb, Ehhadh, Rab11a, Mrpl14, Gc, Erlin1, Reep6, Calm3, Uox, Iah1, Cyp3a23-3a1, Ak2, Cxcl1, Ebp, Nedd8,
Akr7a3, Dohh, Zfp36l1, Mtarc2, Abcb6, Ier2, Serping1, Cmbl, Mgmt, Cpped1, Timm13, Fkbp11, Stap2, Serpina10, Arf5, Cth, Ephx1, Ybx1, Kmo, Kcna2, Tmem97, Depp1, Atp5po, Net1, Popdc2,
Mpst, Gsta2, Ctss, Cd302, Pgrmc2, Timm10, Rab17, Dnajc3, Ftcd, Pop5, Erp29, Swi5, F5, Tfrc, Bsg, Gadd45a, Gemin6, Tmem150a, Comt, Cyp8b1, Selenoi, Nherf1, Eef1g, Rack1, Tmed7,
Ugp2, C1qbp, Isyna1, Ca5a, Nlgn2, Fth1, Apoa2, Psmb10, Zfp36, Masp2, Apoe, Eef1b2, Dctpp1, Abcc3, Naxd, Cox7a2l, Hhex, Orm1, Fos, Eif3h, Serpina11, Cyp2a2, Ptgis, Rnh1, Pnrc1,
Slc25a25, Rps17, Atp5pb, Cox7b, Fmo5, Atp5f1d, Gtf2b, Rcl1, C13h1orf115, Psma6, Slc25a20, Slc22a1, Rps20

Down-regulated or lower (286):
Pcf11, Stac3, Papss2, Wbp2, Pon2, Ccl6, Inmt, Igfbp3, Hprt1, F10, Aadac, Polr2i, Gnb1, Ndufa5, Anpep, Fetub, Cul3, Cib1, Col4a1, Tat, Osgin1, Kynu, Ldhal1, Stt3b, Psmc2,
Tmem50a, Gys2, Ubl3, Pxmp4, Hspa5, Enpep, Mst1, Acadvl, LOC100125365, Serpina3c, Marchf6, Lmbrd1, Ndufb11, Psmc1, Tmem256, Dhtkd1, Vegfa, Furin, Btbd1, Plau, Cycs, Cyp2c11, Gnmt, Abcb11, Cr1l,
Ccs, Prdx1, Thbs4, Dgat2, Amfr, Rpl18, SULT1C1, Serpind1, Acadm, Rbp1, Id3, Sert1, Cpb2, C3, Nr0b2, Timm8a1, Serpina3m, Gk, Mrfap1, Cd74, Pigr, Eif2s1, Tsku, Plg, Gabarap,
Rbbp7, Yipf1, Itih4, Eif4a1, Apoc1, Fabp1, Cyp4f6, Copa, Ctdsp1, Hmga2, Cuta, Sdcbp, Slco2b1, Urah, Smad5, Enpp3, Fmo1, Gjb1, Rnf130, Cxxc5, Acadl, Mrps16, Mrpl43, Atp5f1c, Adtrp,
Msrb1, Atp5mc3, Ypel3, Rnf10, Lcat, Bcas2, Clp1, Akr1c3, C9, RT1-Da, Aadat, Mpp1, Eln, Ethe1, Fcna, Arl8b, Rarres2, Nr1h3, Churc1, Pnp, Ece1, Hmgn1, Selenow, Dnase1l3, Cyp2c22,
Ndufb8, Copb2, Hsd17b6, Micos10, Sub1, Cyp1a2, Ivd, Icam1, Park7, Cela1, Asgr2, Hsd17b2, Mgat4b, Ndufv2, Pdia5, Ap2m1, Acly, Mgst1, Sod1, Pgam1, Tst, Pfkfb1, Avpr1a, Sdf4, Gchfr,
Luc7l2, Tmed9, Pabir1, Enpp2, Fcgrt, Pah, Arg1, Bzw1, Egln1, Prkd3, Cdh17, Gbe1, Cyb5a, Tpt1, Cdo1, Eif2s2, Zfp410, Lipc, Hal, Uqcrh, Sult2a1, Atp5mc1, Pyroxd2, Hacl1, Tcp1,
Rnf128, Sptbn1, Ppp1r3c, Pklr, Son, Rpl6, Jtb, Ndufaf8, Dio1, Egfr, Perp, Cxcl12, Prph, Akap4, Vdac3, C1h11orf58, Sc5d, Htra1, Dab2ip, Immt, Spp2, Gspt1, Cdip1, Ufsp2, Khk,
Rhog, Fmo3, Puf60, Psme1, Baat, Proc, Nrep, LOC679725, Prodh1, Apoa5, Glul, Sparc, Tns1, Gckr, Ndufa3, Sds, Gdi2, Cdh1, Plbd2, Hadh, Ttn, Cyp7a1, Hand1, Ivns1abp, Fbxo9,
Stat2, Itih3, As3mt, Cisd1, Ctsh, Fabp7, Lamtor4, Isca2, Dus1l, Hspa8, Cyp2e1, Mbl1, Slc39a4, Map2k5, Ca3, Wfdc2, Cbs, Slc39a8, Ibsp, Fasn, Rnls, Itpa, St3gal6, Ddc, Esd,
Dpys, Aldh3a2, Uba2, Mcee, Manf, Ammecr1l, HSD3B, Xpo7, Eif5, Cyp2f4, Adora3, Reln, Ppif, Mif, Atp5f1a, Rps8, Pon1, Pdia3, Srd5a1, Gls2, Acsl4, Snw1, Pttg1ip, Mag, Adss2,
Shfl, LOC120101643, Hrg, Alas2, Cd14, Sult1a1, Mpc1, Slc38a3, Hao2, Alad, Vps51
